Organism: Homo sapiens
Source: Enrichr library LINCS L1000 Chem Pert
Set type: genes differentially expressed after treatment with a drug or compound
Resource: https://clue.io/

Up-regulated or higher (18):
ANGEL2, ANO10, BEX4, CPNE6, CPOX, CRTAP, FPR2, FRZB, H2BC8, HNRNPA3, LILRB3, PRPF4, TCF12, YIPF1, ZNF839, ZNF84, ZNHIT1, ZP2

Down-regulated or lower (35):
LSR, CHIC2, H2BC5, DAXX, MYL9, P4HA2, ARMC8, HROB, ARHGDIB, GPATCH3, BTN3A1, CD84, FERMT2, GINS2, STAT5B, EI24, BUB1, ZC2HC1C, AJAP1, RPN1, OXCT1, ATP5MJ, AAGAB, APAF1, BAD,
BAZ2A, C2CD2, ZXDC, RECK, ZXDB, GPR25, CDKL5, DEFB1, FGF18, ASB1

Gene set: CPC011 VCAP 6H-cytarabine-10.0
